# LJP007 HCC515 24H-WZ-4002-10

Organism: Homo sapiens
Source: Enrichr library LINCS L1000 Chem Pert
Set type: genes differentially expressed after treatment with a drug or compound
Resource: https://clue.io/

Up-regulated or higher (88):
AAMDC, ABCC3, ABHD4, AGT, AKR1C3, ALDH6A1, ARHGEF3, BEX4, C14orf132, CAPN1, CARS1, CBS, CCPG1, CDK19, CDKN1B, CFB, CLDN10, CLNS1A, COL2A1, CP, CPA3, CPD, CPT1A, CST1, CTSA,
CXCL13, DDR2, DUSP1, FABP4, FGG, FGL1, FOXN3, FTH1, GAA, GPX3, GPX4, GRN, H2AC6, HMOX1, HSD17B11, HTATIP2, IGKV1-5, IGKV4-1, IGLJ3, IRS2, LAMP2, LAMP3, LCN2, MME, MUC1,
NEAT1, NQO1, NUPR1, P4HTM, PBX1, PCBP2, PDGFD, PEG3, PGGHG, PLAAT3, PLIN2, PXDN, R3HDM4, RGS1, RIPOR2, SCD, SCNN1A, SCUBE2, SEL1L3, SELENOP, SLC7A11, SNHG32, SPINT1, SQSTM1, SRC,
SULT1A1, SYNE3, TCTA, THAP11, TIMP3, TKT, TM7SF2, TPP1, TSC22D3, TXNRD1, UGDH, VAT1, ZNF91

Down-regulated or lower (91):
AKAP12, ALDH1A3, ALOX15B, ATAD2, ATP1B1, BIRC5, CADM1, CCL2, CCNA2, CCND1, CDC45, CDC6, CDK1, CENPU, CHEK2, CKS2, COL1A2, DNAJC9, DNMBP, DTL, EFHD2, EGR2, EGR3, EIF5A, ENC1,
EZH2, FABP5, FABP7, FEN1, FOSL1, GALNT3, GATA6, GEM, GINS1, GINS2, HBEGF, HELLS, HMGB2, HPCAL1, IER3, IGFBP7, IL13RA2, KRT15, LGALS1, LUM, MAD2L1, MAP2K3, MCM10, MCM2, MCM3,
MCM5, MCM6, MCM7, MKI67, NES, NOLC1, NR1H2, NRIP1, NUSAP1, ORC6, PAICS, PBK, PCLAF, PCNA, PHLDA2, PLAUR, PNP, POLE2, PRC1, PRMT1, PTPRN2, RFC2, RGS2, RRM2, SERHL2,
SERPINE2, SFRP1, SLC16A3, SLCO4A1, SYNM, TGFBI, TK1, TOP2A, TUBB4B, TUBB6, TYMS, UBE2S, UGCG, USP1, WWTR1, ZWINT
